Organism: Homo sapiens
Source: Harmonizome dataset Carcinogenome Chemical Perturbation Carcinogenicity Signatures
Set type: small molecule perturbation
Association: gene-small molecule perturbation associations by differential expression of gene following small molecule perturbation
Measurement: gene expression by L1000 assay

Increased expression (23):
- ABCC5 (ATP binding cassette subfamily C member 5)
- PRR15L (proline rich 15 like)
- CHN1 (chimerin 1)
- CCNF (cyclin F)
- JADE2 (jade family PHD finger 2)
- CSK (C-terminal Src kinase)
- GNAI1 (G protein subunit alpha i1)
- SSBP2 (single stranded DNA binding protein 2)
- PCDHB11 (protocadherin beta 11)
- KLHL9 (kelch like family member 9)
- MYLK (myosin light chain kinase)
- RAP1GAP (RAP1 GTPase activating protein)
- HEBP1 (heme binding protein 1)
- CCDC86 (coiled-coil domain containing 86)
- NAT9 (N-acetyltransferase 9)
- GSTZ1 (glutathione S-transferase zeta 1)
- UBR7 (ubiquitin protein ligase E3 component n-recognin 7)
- CIAO3 (cytosolic iron-sulfur assembly component 3)
- ZNF589 (zinc finger protein 589)
- SIRT3 (sirtuin 3)
- TGFBR2 (transforming growth factor beta receptor 2)
- UFM1 (ubiquitin fold modifier 1)
- USP6NL (USP6 N-terminal like)

Decreased expression (20):
CCNB2 IARS2 MAPK13 PCNA COG7 OXA1L GNAS CTSD ZNF586 NT5DC2 KDM3A TM9SF3 SLC7A5 IDH1 HSPA8 PGM1 PDHX MIER2 MTERF3 ZNF142

Set: CRCGN014_HEPG2_3H:L22
o-nitrotoluene 40.4 um perturbation at 3 h in HEPG2 (Carcinogenome)
